# AF-71-GL94_10uM

Organism: Homo sapiens
Source: Harmonizome dataset NIBR DRUG-seq U2OS MoA Box Gene Expression Profiles
Set type: drug perturbation
Association: gene-drug perturbation associations by differential expression of gene following drug perturbation
Measurement: gene expression by RNA-seq

Dose=10uM, 2-(5-chloro-2-methyl-N-methylsulfonylanilino)-N-(2,6-difluorophenyl)acetamide (Novartis, 2210370)

Increased expression (2):
RHOG RPL18A

Link: https://pubchem.ncbi.nlm.nih.gov/compound/2210370
